Gene set: DIRAS1
Species: Homo sapiens
Database: Harmonizome dataset CM4AI KOLF21J CRISPRi Gene Perturbation Atlas
Description: DIRAS family, GTP-binding RAS-like 1. DIRAS1 belongs to a distinct branch of the functionally diverse Ras (see HRAS; MIM 190020) superfamily of monomeric GTPases.[supplied by OMIM, Apr 2004] (NCBI Entrez Gene Database, 148252)
Set type: gene perturbation
Association: gene-gene perturbation associations by differential expression of gene A following perturbation of gene B
Measurement: gene expression by RNA-seq

Increased expression (228):
SYCP1, CX3CL1, FOXA1, TMEM244, HES5, SSTR1, KRT23, GSX2, UCP3, SLC22A13, ANKRD22, OR52A5, CD14, MS4A6E, SLC6A18, CD6, LRRD1, SLC6A7, FAM167A, C1orf53, CHRNG, MPEG1, SLC16A6, OLIG1, LILRB3,
OIT3, MAS1, KCNU1, TDO2, ALDH8A1, ERAP2, CAMK1G, CYP4B1, TPH1, C2orf78, CYP26A1, ATOH7, SSTR3, FLI1, GIMAP4, KCNRG, SUSD2, ABCG5, GMFG, OC90, ATOH1, ANXA2R, FPR2, SPMIP8, FIMP1,
PLCZ1, RSPH4A, ABCC12, LRTM3, MYL10, C11orf71, ARMCX5-GPRASP2, CSAG3, ELFN2, PHF24, NECTIN4, TMA7B, GREP1, PEAK3, ARMH2, SEPTIN12, AJM1, VEGFD, ODAD1, MISP3, MS4A5, LGSN, PLEK2, SIM2, CXCL14,
MSX2, FAM178B, OLAH, LTBP2, PCDHB11, TLE6, NKX3-1, TLR6, BHLHA9, SPDYE17, PABPC1L2A, ARHGAP15, MPPED1, C7orf57, PGLYRP1, ATP2B3, EXOC3L1, GJD4, SPDYC, OR2A25, LENEP, TNN, MAMDC4, BTNL2, CSDC2,
AKR7A3, HIGD2B, CYP1A1, IBSP, HCRT, TRIM7, ZNF365, ENDOU, FNDC1, AKR1B10, RGS18, OXGR1, OR56A1, KCNA6, WFDC6, SLC6A17, COX7B2, OR2F1, IL19, RGCC, HOPX, KLK15, ANTXRL, HLA-DQA1, PCDHGA2,
DRD5, OR4D1, GFRAL, F2RL3, CYP4F22, LSMEM1, PRR35, POU2AF1, COX6A2, HSPB9, ANKRD62, GLT6D1, CLCNKB, C11orf42, OPTC, KCNA2, PARP15, IL21R, TTC24, FCAR, PF4V1, ADAM29, TMEM215, LAG3, GGN,
IRX5, DCST2, NPC1L1, ZNF831, FGF17, CHRM4, PRSS54, CRYBB3, MST1, ADAP1, ALOX15B, FUT3, HSD17B1, CA9, IL1R1, DNAAF19, SLC22A17, VAPA, CSE1L, LHX8, IFT81, GCH1, SHISA4, NLRC5, WASHC4,
QARS1, NBPF26, SMIM36, ZNF251, ANKRD44, ANKRD37, NPL, MAPK11, MKX, GID8, TMEM91, SLC39A13, JPH3, PPIB, IFIT1, SEPHS2, HS3ST5, SPON2, SLC35F1, PLEKHA3, PLA2G6, AFDN, ITGB8, MOB4, COL10A1,
OR6A2, KCNH4, SAXO5, EPOP, GABRQ, NCAPH, ZNF844, CLMB, LRRC51, KDM5C, TUFM, CCT5, DENND3, FBXO2, R3HDM2, RPL22, ZFHX4, TMEM141, DPYSL5, GRM1, C1orf122, TPRN, LIPA, PPM1L, COMMD10,
HSD17B8, MAN1A2, BAD

Decreased expression (117):
- MRPL53 (mitochondrial ribosomal protein L53)
- LGR5 (leucine rich repeat containing G protein-coupled receptor 5)
- KCNE2 (potassium voltage-gated channel subfamily E regulatory subunit 2)
- TRPV5 (transient receptor potential cation channel subfamily V member 5)
- TRPV6 (transient receptor potential cation channel subfamily V member 6)
- SGPP2 (sphingosine-1-phosphate phosphatase 2)
- PDYN (prodynorphin)
- CXCR5 (C-X-C motif chemokine receptor 5)
- AKAP14 (A-kinase anchoring protein 14)
- GNRHR (gonadotropin releasing hormone receptor)
- TFAP2E (transcription factor AP-2 epsilon)
- COL12A1 (collagen type XII alpha 1 chain)
- FSTL3 (follistatin like 3)
- AK8 (adenylate kinase 8)
- GPR78 (G protein-coupled receptor 78)
- CD177 (CD177 molecule)
- EIF4E2 (eukaryotic translation initiation factor 4E family member 2)
- TSPAN31 (tetraspanin 31)
- HEPHL1 (hephaestin like 1)
- GCOM1 (GCOM1, MYZAP-POLR2M combined locus)
- MAP3K19 (mitogen-activated protein kinase kinase kinase 19)
- SIX1 (SIX homeobox 1)
- TAPBPL (TAP binding protein like)
- RBM46 (RNA binding motif protein 46)
- GATA2 (GATA binding protein 2)
- PIRT (phosphoinositide interacting regulator of transient receptor potential channels)
- FBXO15 (F-box protein 15)
- DUSP13B (dual specificity phosphatase 13B)
- SEZ6L (seizure related 6 homolog like)
- ART3 (ADP-ribosyltransferase 3 (inactive))
- TRHR (thyrotropin releasing hormone receptor)
- HAPLN2 (hyaluronan and proteoglycan link protein 2)
- CATIP (ciliogenesis associated TTC17 interacting protein)
- ZNF99 (zinc finger protein 99)
- ZCWPW2 (zinc finger CW-type and PWWP domain containing 2)
- SOX21 (SRY-box transcription factor 21)
- TTLL10 (tubulin tyrosine ligase like 10)
- GSG1 (germ cell associated 1)
- KCNG1 (potassium voltage-gated channel modifier subfamily G member 1)
- SMARCD3 (SWI/SNF related BAF chromatin remodeling complex subunit D3)
- DIS3L2 (DIS3 like 3'-5' exoribonuclease 2)
- ALKBH2 (alkB homolog 2, alpha-ketoglutarate dependent dioxygenase)
- KRABD2 (KRAB domain containing 2)
- ANKRD34B (ankyrin repeat domain 34B)
- PHKG2 (phosphorylase kinase catalytic subunit gamma 2)
- PHTF2 (putative homeodomain transcription factor 2)
- NCF2 (neutrophil cytosolic factor 2)
- SLC12A1 (solute carrier family 12 member 1)
- SLC26A2 (solute carrier family 26 member 2)
- CYP7B1 (cytochrome P450 family 7 subfamily B member 1)
- ZNF254 (zinc finger protein 254)
- BFSP1 (beaded filament structural protein 1)
- SLA2 (Src like adaptor 2)
- ZNF517 (zinc finger protein 517)
- HBEGF (heparin binding EGF like growth factor)
- OXCT1 (3-oxoacid CoA-transferase 1)
- KLF8 (KLF transcription factor 8)
- WFS1 (wolframin ER transmembrane glycoprotein)
- SMAD7 (SMAD family member 7)
- ZNF444 (zinc finger protein 444)
- EDARADD (EDAR associated via death domain)
- CHRNA3 (cholinergic receptor nicotinic alpha 3 subunit)
- MAPRE3 (microtubule associated protein RP/EB family member 3)
- PLSCR4 (phospholipid scramblase 4)
- LIX1L (limb and CNS expressed 1 like)
- ABI1 (abl interactor 1)
- AKNA (AT-hook transcription factor)
- ZNF570 (zinc finger protein 570)
- FBXO25 (F-box protein 25)
- NIPSNAP3B (nipsnap homolog 3B)
- HELLS (helicase, lymphoid specific)
- NOL4 (nucleolar protein 4)
- KCNK10 (potassium two pore domain channel subfamily K member 10)
- CFAP90 (cilia and flagella associated protein 90)
- TEKTIP1 (tektin bundle interacting protein 1)
- MYO3B (myosin IIIB)
- ACSF3 (acyl-CoA synthetase family member 3)
- KIF7 (kinesin family member 7)
- TNFRSF21 (TNF receptor superfamily member 21)
- SEC14L4 (SEC14 like lipid binding 4)
- ITPK1 (inositol-tetrakisphosphate 1-kinase)
- HSD17B14 (hydroxysteroid 17-beta dehydrogenase 14)
- C22orf15 (chromosome 22 open reading frame 15)
- PIWIL4 (piwi like RNA-mediated gene silencing 4)
- ZNF420 (zinc finger protein 420)
- CCHCR1 (coiled-coil alpha-helical rod protein 1)
- PRCP (prolylcarboxypeptidase)
- PML (PML nuclear body scaffold)
- NF2 (NF2, moesin-ezrin-radixin like (MERLIN) tumor suppressor)
- EIF3M (eukaryotic translation initiation factor 3 subunit M)
- SLC26A5 (solute carrier family 26 member 5)
- PRPF39 (pre-mRNA processing factor 39)
- DCUN1D5 (defective in cullin neddylation 1 domain containing 5)
- SPPL3 (signal peptide peptidase like 3)
- ZNF493 (zinc finger protein 493)
- LRRC8A (leucine rich repeat containing 8 VRAC subunit A)
- NBN (nibrin)
- SPIRE1 (spire type actin nucleation factor 1)
- CCDC24 (coiled-coil domain containing 24)
- ERMP1 (endoplasmic reticulum metallopeptidase 1)
- LPAR1 (lysophosphatidic acid receptor 1)
- TRAPPC10 (trafficking protein particle complex subunit 10)
- PIP5K1A (phosphatidylinositol-4-phosphate 5-kinase type 1 alpha)
- PAK1 (p21 (RAC1) activated kinase 1)
- TFAP4 (transcription factor AP-4)
- SLC25A40 (solute carrier family 25 member 40)
- TMEM214 (transmembrane protein 214)
- GPM6A (glycoprotein M6A)
- RIC8B (RIC8 guanine nucleotide exchange factor B)
- CPAMD8 (C3 and PZP like alpha-2-macroglobulin domain containing 8)
- RNF146 (ring finger protein 146)
- XKR4 (XK related 4)
- ZFP36L1 (ZFP36 like 1 zinc finger CCCH-type)
- TMEM269 (transmembrane protein 269)
- SBNO2 (strawberry notch homolog 2)
- TRIM26 (tripartite motif containing 26)
- TMCC1 (transmembrane and coiled-coil domain family 1)
